Organism: Homo sapiens
Source: Enrichr library LINCS L1000 Chem Pert
Set type: genes differentially expressed after treatment with a drug or compound
Resource: https://clue.io/

Up-regulated or higher (47):
- ARID5B (AT-rich interaction domain 5B)
- AASS (aminoadipate-semialdehyde synthase)
- TNFAIP8 (TNF alpha induced protein 8)
- PKIG (cAMP-dependent protein kinase inhibitor gamma)
- TBC1D1 (TBC1 domain family member 1)
- MLNR (motilin receptor)
- IGHM (immunoglobulin heavy constant mu)
- PKP3 (plakophilin 3)
- RFC5 (replication factor C subunit 5)
- FAM53B (family with sequence similarity 53 member B)
- FERMT2 (FERM domain containing kindlin 2)
- DBI (diazepam binding inhibitor, acyl-CoA binding protein)
- CREB1 (cAMP responsive element binding protein 1)
- ABCA3 (ATP binding cassette subfamily A member 3)
- TCEA2 (transcription elongation factor A2)
- CDKN2D (cyclin dependent kinase inhibitor 2D)
- ATP6V0E1 (ATPase H+ transporting V0 subunit e1)
- DHPS (deoxyhypusine synthase)
- ADCY9 (adenylate cyclase 9)
- KLK8 (kallikrein related peptidase 8)
- AKAP13 (A-kinase anchoring protein 13)
- NRF1 (nuclear respiratory factor 1)
- DDX4 (DEAD-box helicase 4)
- RBMS1 (RNA binding motif single stranded interacting protein 1)
- GTF2E2 (general transcription factor IIE subunit 2)
- OAT (ornithine aminotransferase)
- ESR1 (estrogen receptor 1)
- NRTN (neurturin)
- DSP (desmoplakin)
- DCAF11 (DDB1 and CUL4 associated factor 11)
- ADRA1A (adrenoceptor alpha 1A)
- ZNF451 (zinc finger protein 451)
- ANGEL2 (angel homolog 2)
- ZWINT (ZW10 interacting kinetochore protein)
- NR0B1 (nuclear receptor subfamily 0 group B member 1)
- IQGAP1 (IQ motif containing GTPase activating protein 1)
- CCDC144A (coiled-coil domain containing 144A)
- TPI1 (triosephosphate isomerase 1)
- FOXF1 (forkhead box F1)
- CD81 (CD81 molecule)
- EP300 (EP300 lysine acetyltransferase)
- NR0B2 (nuclear receptor subfamily 0 group B member 2)
- PTGDR (prostaglandin D2 receptor)
- ITGBL1 (integrin subunit beta like 1)
- CAPRIN1 (cell cycle associated protein 1)
- ALOX5AP (arachidonate 5-lipoxygenase activating protein)
- CNPY3 (canopy FGF signaling regulator 3)

Down-regulated or lower (58):
ADAM5, ADAMTS9, ADGRB3, ADGRE3, AKR1C1, AMD1, AMH, ANKHD1, ANXA11, ATP6V1D, BATF, BCAR3, BCL7A, BECN1, C10orf95, C22orf31, C2CD2, CDK2, CDV3, CHCHD7, CIAO3, CIB2, CNOT4, CRK, DDX17,
DNAJC9, DSG2, DUSP3, EFCAB14, EGFR, FOLH1, GABRG2, GK, GUCY1A2, HAUS7, JMJD6, KIF14, KIFBP, LAGE3, MYL9, NAXD, PIP4K2B, PRKACA, PSME2, RAB31, RBM15B, RETREG2, RPL39L, RRP12, SATB1,
SOCS2, STAT5B, TARBP1, TGFBR2, TJP1, TRAM2, VPS72, WDR83OS

Set: CPC006 VCAP 24H-BRD-K68548958-20.0
